Organism: Homo sapiens
Source: BioGRID ORCS
Library: CP1663 custom dCas9-VP64-CRISPRa library (Rebendenne, 2022) (CRISPRa, activation, dCAS-VP64_Blast (Zhu, 2021))
Format: Pool, positive and negative selection
Genes scored: 495
Analysis: Log2 Fold Change (L2FC)
Hit criterion: Score.1 (Z-score) > 1.96 OR Score.1 (Z-score) < -1.96
Study: Rebendenne A (2022), PMID 35879413

Hits (50):
- ACE2 (angiotensin converting enzyme 2): Z-score -15.2
- FOXD1 (forkhead box D1): Z-score -11.3
- HNF1B (HNF1 homeobox B): Z-score -8.37
- RAI2 (retinoic acid induced 2): Z-score -8.01
- JADE3 (jade family PHD finger 3): Z-score -7.54
- GSC (goosecoid homeobox): Z-score -5.21
- ZFP30 (ZFP30 zinc finger protein): Z-score -5.15
- ZC3H18 (zinc finger CCCH-type containing 18): Z-score -5.14
- ZC3H18-DT (ZC3H18 divergent transcript): Z-score -5.14
- RBMS1 (RNA binding motif single stranded interacting protein 1): Z-score -5.01
- TP73 (tumor protein p73): Z-score -4.67
- CDAN1 (codanin 1): Z-score -4.3
- IL6R (interleukin 6 receptor): Z-score -4.04
- IL1R1 (interleukin 1 receptor type 1): Z-score -4.03
- RADX (RPA1 related single stranded DNA binding protein, X-linked): Z-score -3.93
- EOMES (eomesodermin): Z-score -3.79
- IFNAR2 (interferon alpha and beta receptor subunit 2): Z-score -3.76
- TEAD3 (TEA domain transcription factor 3): Z-score -3.52
- NKX1-2 (NK1 homeobox 2): Z-score -3.29
- NFE2 (nuclear factor, erythroid 2): Z-score -3.21
- NEXMIF (neurite extension and migration factor): Z-score -3.18
- PLK4 (polo like kinase 4): Z-score -2.7
- SLC6A19 (solute carrier family 6 member 19): Z-score -2.69
- MAB21L3 (mab-21 like 3): Z-score -2.54
- ATOSB (atos homolog B): Z-score -2.53
- CNNM4 (cyclin and CBS domain divalent metal cation transport mediator 4): Z-score -2.51
- SLC6A14 (solute carrier family 6 member 14): Z-score -2.32
- ARID5B (AT-rich interaction domain 5B): Z-score -2.17
- BHLHA15 (basic helix-loop-helix family member a15): Z-score -2.13
- INPPL1 (inositol polyphosphate phosphatase like 1): Z-score -2.09
- OTX1 (orthodenticle homeobox 1): Z-score -2.03
- GNS (glucosamine (N-acetyl)-6-sulfatase): Z-score 2.01
- PRDM1 (PR/SET domain 1): Z-score 2.04
- TRIM33 (tripartite motif containing 33): Z-score 2.04
- CD44 (CD44 molecule (IN blood group)): Z-score 2.04
- FOSL2 (FOS like 2, AP-1 transcription factor subunit): Z-score 2.07
- SOX9 (SRY-box transcription factor 9): Z-score 2.36
- ZBED2 (zinc finger BED-type containing 2): Z-score 2.37
- USP18 (ubiquitin specific peptidase 18): Z-score 2.41
- FOXP1 (forkhead box P1): Z-score 2.55
- DLX3 (distal-less homeobox 3): Z-score 2.57
- BAZ1A (bromodomain adjacent to zinc finger domain 1A): Z-score 2.75
- ICAM1 (intercellular adhesion molecule 1): Z-score 2.95
- LY6E (lymphocyte antigen 6 family member E): Z-score 3.63
- MUC21 (mucin 21, cell surface associated): Z-score 3.84
- LYN (LYN proto-oncogene, Src family tyrosine kinase): Z-score 4.27
- RNF223 (ring finger protein 223): Z-score 4.36
- TMPRSS2 (transmembrane serine protease 2): Z-score 4.37
- MUC4 (mucin 4, cell surface associated): Z-score 5.01
- MUC1 (mucin 1, cell surface associated): Z-score 5.7

Screen: Increased/decreased resistance to virus in Caco-2-ACE2, Virus: SARS-CoV-2 ( isolate BetaCoV/France/ IDF0372/2020) 0.005 MOI
A secondary CRISPRa activation screen resulting in overexpression of genes was carried out using a custom CRISPRa library (CP1663 )  in Caco-2-ACE2 cells overexpressing ACE2 exposed to the SARS-CoV-2 isolate BetaCoV/France/IDF0372/2020 .  CRISPRa activation screens identify genes that when overexpressed  result in enriched antiviral gene hits (positive scores) and depleted proviral gene hits (negative scores).
Cells: Caco-2-ACE2 (Colonic Adenocarcinoma Cell Line)
Setup: Virus Exposure, 10 Days, Virus: SARS-CoV-2 ( isolate BetaCoV/France/ IDF0372/2020) 0.005 MOI
Phenotype: response to virus
